# Tocainide-67 mg/kg in Corn Oil-Rat-Liver-5d

Organism: Rattus norvegicus
Source: Enrichr library DrugMatrix
Set type: genes differentially expressed in rat or human cells and tissues after a compound
Resource: https://ntp.niehs.nih.gov/drugmatrix/

Up-regulated or higher (281):
Adi1, Icam1, Tnfrsf9, Eci3, Crot, Slc38a3, Sub1, Cdc42, Eif3h, Fam162a, Gamt, Cth, Rps17, Pfdn5, Ndufb5, Sod1, Pdia3, Lyve1, Lsr, Hacl1, Fmo3, Slc10a1, Gsta2, Ccl22, Rbbp7,
Ubqln1, Xirp1, Fabp1, Ndufa5, Rnls, Nipsnap1, Pon2, Tram1, Churc1, Park7, F10, LOC100910973, Sod2, Psma6, Fkbp1a, Hoga1, Mrpl43, SULT1C1, Rpl23, Cpb2, Rnf128, Clp1, Dynll1, Proc, Tmem248,
Pabir1, Nfe2l2, Tmem205, Cdip1, Rps8, Mtarc1, Timm23, Psma4, Cdk9, Cyb5a, Cyp51, Nme2, Mrps25, Akr1c14, Rnasek, Cyp3a23-3a1, Hmgn1, Pnp, Pnrc2, Imp3, Apoa2, Ndufb7, Dpys, Havcr1, Slc6a13,
Smad5, Pigr, Rab5if, Uimc1, Cp, As3mt, Pfkfb1, Ammecr1l, Bcas2, Vps29, Gckr, Nupr1, Naxd, Ube2v2, Luc7l2, Eif2s2, Alb, Ndufs2, Gtf2h5, Nsdhl, Pemt, Ppp1r3c, Selenow, Kynu, UGT1A6,
Gchfr, Apoc1, Baat, Rps20, Abhd14b, Lrp11, Asgr2, Polg2, Map2k5, Pigu, Cxxc5, Commd5, Acat1, Lipc, Cdc50a, Farsb, Perp, Auh, Rps10, Rcbtb2, Isca2, Upb1, Vdac3, Bri3, Fetub,
Wsb2, Sult1e1, Col18a1, C5h1orf210, Slc40a1, LOC120101643, Ebpl, Asgr1, Plbd2, Gjb1, Nrep, Ccs, Serpind1, G0s2, Atp5mf, Acyp1, Amfr, Mbl1, Ephx1, Sult2a1, Dpyd, Ccl6, Lyplal1, Ang, Psme1,
LOC679725, Fmo5, Apoa5, Cd302, Hspa8, Mrps30, Rapgef4, Rps19, Txndc15, Gk, Uqcrh, Rnd2, Psma1, Dhtkd1, Atp5pb, Hadh, Cfi, Fn1, Cyp3a18, Serpina3m, Tpt1, Sert1, Mtss1, Eef1e1, Vtn,
Mtch2, Nit1, Stard10, C9, Atp6v1f, Akap4, Herpud1, Ugp2, Cyp2a2, Nudt4, Agxt2, Cand1, Reln, Mif, Sc5d, LOC685548, Sult1a1, Hsbp1, Marchf6, Ndufb8, Nqo1, Ei24, Gstm1, Gsta3, Mat2b, Pgrmc1,
Pxmp2, C4bpb, Fabp7, Stmp1, Avpr1a, Smim14, Aasdhppt, Agl, Snrpel1, Azgp1, Nudt21, Cept1, Srd5a1, Rnase4, Acsl4, Npm1, Nnt, Nr1h4, Cyp2c22, Gc, Cyp2c6, Ndufa3, Nop58, Tmbim6, HSD3B,
Taldo1, Gabarap, Arl8b, Sec11a, Aox1, Clpx, Hspe1, Nlrp6, Dram2, Tmem11, P4hb, Mdh2, Rnf5, Cebpa, Prdx1, Pon1, Slc4a4, Gnpnat1, Sigmar1, Acadl, Slc37a4, Cdo1, Itih3, Cyp1a2, Osgin1,
Grpel1, Cstb, Tbca, Iah1, Stbd1, Tars1, Apoa1, Emc3, Spp2, Rpl6, St3gal6, Cisd1, Araf, RGD1563521, Lgals8, Dcxr, Lamtor2, Dazap1, Socs2, Bsg, Higd2a, Mrpl41, Xylb, Pole4, Decr1,
Gdi2, Ptgr1, Rcl1, Akr1d1, Apcs

Down-regulated or lower (319):
A2m Abat Abcc2 Abcc6 Abi1 Acaa1b Acads Acadvl Acly Acox1 Acp2 Acsl1 Acta2 Acy1 Adamts1 Adh1c Adhfe1 Adipor2 Adora3 Ahcy Akr1a1 Alas2 Aldh3a2 Anapc11 Anapc2
Anxa1 Arap1 Arcn1 Asic3 Tat Atf3 Atp1b1 Atp5mc1 Atp5mc2 Atp5mc3 Atp5po Atp6v1c1 Banf1 Bckdhb Bnip3l Bola1 Bpnt1 Btf3 Btg2 C13h1orf115 C17h6orf62-ps1 C18h18orf32 C1qa C3 C4bpa
Ca3 Capn15 Cavin3 Ccng1 Ces1c Chst10 Cisd3 Cnppd1 Comt Cops4 Cox5a Cox7b Cpn1 Creg1 Crem Csad Csde1 Csrp1 Cxcl1 Cxcl12 Cyp2c11 Cyp2e1 Cyp2f4 Cyp7a1 Dab2ip
Dapk1 Ddc Depp1 Dgat2 Dhrs1 Dnajc15 Dnpep Dpagt1 Dus1l Dusp2 Echdc2 Eef2 Eif2s1 Eif4a1 Eif5 Emc10 Enc1 Enpp3 Ephx2 Erlin1 Esd Etfb Faap24 Fads1 Fads2
Fahd2a Fam120a Fasn Fbp1 Fbxw5 Fcna Fgb Flna Folr1 Ftcd Fth1 G6pc1 Gbe1 Gda Ghdc Gldc Glod5 Gls2 Glul Gnmt Gpat4 Gstt3 Gusb H1f0 Haao
Hao2 Hmga2 Hnrnpk Hnrnpm Hp Hrg Hsd17b10 Hsd17b2 Hsd17b6 Hspa5 Ibsp Ier2 Immt Inhbe Insig2 Ip6k1 Itih4 Katnbl1 Kcna2 Khk Kif2c Lamp1 Ldha Ldhal1 Lman1
LOC100125365 LOC302085 Lurap1l Lypla1 Lyz2 Me1 Mfsd2a Mgat3 Mgat4b Mgst1 Minpp1 Mmp2 Mpnd Mrpl28 Mrps23 Mrps5 Msrb1 Mtarc2 Mvd Mvk Myh9 Nap1l4 Napa Ndufs7 Nedd8
Nherf1 Nlgn2 Nptxr Nr1h3 Odc1 Ola1 Orm1 Pah Papss2 Pck1 Pdia4 Pdia5 Pecr Pet100 Pgap6 Phb2 Phlda3 Pitpnb Pkig Pklr Pld2 Plg Plpp3 Pmpca Pmvk
Popdc2 Ppa1 Prdx2 Prg2 Prlr Prodh1 Prodh2 Psmb3 Psmb4 Psmb7 Psmc2 Psmc4 Psmd2 Psme4 Pts Pttg1ip Pxmp4 Pyroxd2 Rab17 Rab38 Rack1 Rai14 Rarres2 Rbis Rbm8a
Rdh16 Retsat Rexo2 RGD1309362 RGD1561181 RGD1565157 Rnf10 Rpl10 Rpl12 Rpl32 Rps15 Rps3a Rps6 Rrp7a S100a4 S100a9 Sae1 Samm50 Sar1b Sars1 Scarb1 Sdhb Sds Sec22b Selenof
Selenop Septin9 Serf2 Serp1 Serpina10 Serpina3c Serpina3n Serping1 Serpini2 Shmt2 Slc17a5 Slc19a2 Slc25a25 Slc25a3 Slc38a2 Slco2b1 Slpi Snrnp27 Snw1 Sparcl1 Spon2 Sptbn1 Stac3 Stat2 Stat3
Sumo3 Swi5 Tacr1 Tagln2 Tbce Tcp1 Tfrc Timm10 Tln2 Tm4sf4 Tmed7 Tmed9 Tmem14c Tmem150a Tmem176a Tmem97 Tmpo Tnfaip1 Tollip Trnt1 Trpm7 Tsc22d1 Tst Tubb4b Txn1
Tyrobp Ube2b Ubl3 Ugdh Ugt2b15 Urah Urod Use1 Uso1 Usp2 Vdac2 Vmp1 Vps51 Wdr83os Wfdc2 Xpo7 Zfp354a Zfp36 Zfp36l1
